# Neural Progenitor Cbp S436A GSE127730 1

Organism: Mus musculus
Source: Enrichr library RNAseq Automatic GEO Signatures Mouse
Set type: genes differentially expressed between conditions of a GEO RNA-seq study

Up-regulated or higher (250):
Abcc12, Ace, Adap1, Adcy8, Adora1, Afdn, Aldh1a1, Amigo1, Ammecr1, Ankrd27, Ankrd52, Anln, Apba1, Arfgef3, Arhgap6, Arx, Asf1b, Aspm, Atp8a1, Aurka, Aurkb, B3gnt2, BC064078, Bfsp2, Bhlhe22,
Brca1, Bub1, Camkk2, Capns1, Casp1, Ccnb2, Ccnf, Cdca2, Cdca3, Cdca7, Cdca8, Cdk1, Cdkn1c, Cdkn2c, Cdkn3, Celsr2, Cenpf, Cep55, Chst10, Cited1, Ckap2l, Cks2, Cldn19, Clec12b, Cnga3,
Cntnap2, Col22a1, Col4a1, Col4a2, Cttnbp2, Cxxc5, Cyfip2, Dapp1, Dcbld1, Depdc1a, Cit, Dio2, Diras2, Dlx1, Dlx2, Dlx5, Dlx6, Dmrta2, Draxin, E2f1, Ect2, Egfl7, Emilin2, Emp2, Eps8l1,
Ercc6l, Esco2, Exo1, Fabp7, Fam111a, Fam117a, Fam184b, Fignl1, Fmo1, Folh1, Frmpd3, Fxyd3, Gad1, Gas2l3, Gas7, Gcnt4, Gm10036, Gm10110, Gm12070, Gm12428, Gm12537, Gm12966, Gm13283, Gm13414, Gm13680,
Gm13835, Gm14113, Gm14760, Gm15428, Gm15452, Gm16531, Gm20431, Gm20458, Gm20691, Gm20708, Gm27029, Gm28635, Gm29397, Gm30191, Gm4204, Gm45140, Gm4987, Gm5518, Gm7224, Gnao1, Gria1, Grin2b, Gtf3a, Gucy1a1, Hip1,
Hmmr, Hopx, Hspb8, Ifi203, Igfbp7, Inpp4b, Iqgap3, Islr, Itsn1, Jup, Kansl2-ps, Kcnv1, Kif11, Kif14, Kif20a, Kif20b, Kif23, Klhl30, Kmt5a, Knl1, Knstrn, Lemd1, Lix1, Lpar1, Lrp8,
Lrrc2, Lrrn3, Maf, Melk, Mgll, Micu3, Msx1, Mtus2, Mxd3, Myo3b, Nav1, Nav2, Ncapg, Ndc80, Neb, Nek2, Neurl1b, Ngf, Nherf1, Nhsl1, Nid1, Nrep, Nrp2, Nrxn1, Nuf2,
Parp3, Parpbp, Parvb, Pbk, Pcdha5, Pcp4l1, Pfkp, Pgm5, Pif1, Pimreg, Plekhg2, Plk1, Pnp, Pnp2, Pole2, Pou3f4, Ppm1e, Ppp1r18, Ppp1r1a, Prc1, Prex2, Ptprd, Rab38, Racgap1, Rad51ap1,
Rapgef4, Rasef, Rdh5, Rffl, Rflnb, Rgs8, Rpl10-ps6, Rpl21, Rps2-ps10, Rps4l, Rrm2, Sel1l3, Serpinf1, Sez6, Sgip1, Sgo1, Sgo2a, Sh3d19, Slc26a2, Slc5a11, Slc8a1, Slfn9, Snx7, Spc25, Stk32a,
Stmn1, Stmn2, Syne1, Tcf19, Tent5c, Thrsp, Thy1, Tlcd3a, Tmem182, Tmem252, Top2a, Tpx2, Trio, Troap, Trpv2, Ttk, Tuba1c, Tubb6, Ubr5, Uck2, Uhrf1, Wipf2, Xkr5, Ybx3, Zic5

Down-regulated or lower (250):
1810010H24Rik, 2810047C21Rik1, Abcg2, Acaa2, Acot1, Adcy2, Agbl2, Ahi1, Alcam, Aldh4a1, Aldh7a1, Amd2, Amhr2, Anxa2, Apoc1, Arhgef19, Armc3, Armcx5, Atf4, Bach2, Baiap2l1, Barhl2, Barx2, BC026585, BC049762,
Bcam, Bmp2, Brdt, Btg2, Camk2n1, Capn11, Card10, Cast, Ccbe1, Ccdc110, Ccdc150, Cd177, Cd24a, Cd40, Cdc42bpg, Cdk2ap1rt, Cdkn1a, Cdkn2a, Cdkn2b, Cfap43, Cgrrf1, Clcn1, Cln3, Cmtm3, Cmtm8,
Col17a1, Cpeb1, Csad, Cutal, Cx3cl1, Dab2, Dcaf12l1, Dclk3, Dcxr, Ddi2, Dglucy, Dlc1, Dmc1, Dnajc12, Drc10, Dusp4, Duxbl1, Ece1, Ednra, Eml5, Entrep1, Epb41l4a, Ephx4, Ercc5, Etfbkmt,
Fam32a, Fas, Fbln2, Flnc, Fndc3c1, Foxo1, Fsip1, G0s2, Gaa, Gabrb3, Gadd45g, Gas6, Gbp6, Gdpd5, Gfra1, Ghdc, Gjb2, Gjc1, Gm10163, Gm10644, Gm11346, Gm12178, Gm12291, Gm12435, Gm14308,
Gm15066, Gm16181, Gm17936, Gm20479, Gm20482, Gm21983, Gm37988, Gm4366, Gm4518, Gm5540, Gm5641, Gm6166, Gm6483, Gm7334, Gm7729, Gm8055, Gm9027, Gm973, Gm9949, Gramd2b, Grid1, H1f0, Hnrnpa1l2-ps2, Htr1b, Ifit2,
Ifit3b, Ifitm3, Igfbpl1, Iglon5, Ildr2, Isoc1, Itih5, Jade1, Kcnb1, Kcne5, Kcnh3, Kcnk1, Kcnn4, Ldhb, Lfng, Lpar3, Sap25, Lrrc9, Maml3, Man1a, Mdk, Mdm2, Mfap3l, Minar2, Mlf1,
Mmp2, Mpg, Mst1r, Mtmr11, Naalad2, Nat9, Nectin2, Nipal1, Nlrp9b, Nmbr, Nme5, Nr4a3, Nr6a1, Nrg1, Olfml3, P2rx7, Pcbd1, Pcdha9, Pcdhb11, Pcdhga6, Pcdhga8, Pcdhga9, Pdp1, Pdzd9, Pigf,
Phf24, Phlda3, Pim1, Pink1, Pip5k1b, Plekhb1, Plk2, Pltp, Prkcq, Psrc1, Ptpn6, Ptprk, Pxmp2, Qpct, Rab3b, Ramp1, Rarres2, Rassf1, Rbms1, Rbpj, Repin1, Rgs6, Rhcg, Rtl5, Scd4,
Selp, Serpinb12, Sesn2, Setbp1, Aig1, Siae, Sik1, Skap2, Slc6a15, Slco1a4, Smad3, Smim1, Snai1, Sphkap, Spib, Srbd1, Ssbp3, St3gal6, Stat6, Stbd1, Ston1, Svop, Syt14, Tchh, Tgm4,
Thbd, Thbs3, Timp4, Tmtc2, Tnfrsf10b, Tnfsf12, Tpst2, Trim16, Trim5, Trim68, Trpv6, Ttll13, Tyr, Ucp2, Usp43, Vcp-rs, Vwa3b, Wls, Zbtb7c, Zfand5, Zfp219, Zfp521, Zfp541, Zfp655, Zpbp

Study: GSE127730
